Gene set: DLL4
Species: Homo sapiens
Database: Harmonizome dataset LINCS L1000 CMAP CRISPR Knockout Consensus Signatures
Description: delta-like 4 (Drosophila). This gene is a homolog of the Drosophila delta gene. The delta gene family encodes Notch ligands that are characterized by a DSL domain, EGF repeats, and a transmembrane domain. [provided by RefSeq, Jul 2008] (NCBI Entrez Gene Database, 54567)
Link: https://ncbi.nlm.nih.gov/gene/54567
Set type: gene perturbation
Association: gene-gene associations by differential expression of gene A following perturbation of gene B
Measurement: gene expression by L1000 assay

Increased expression (249):
FIS1, DEFB1, SLC1A1, XPO7, FOLR1, MAL, HTRA1, CYB5A, LTA4H, UCHL1, ATF3, DEPP1, FXYD2, BTF3P11, LCN2, CHI3L1, PDZK1IP1, PRPF4, BBOX1, SLC5A6, S100A9, ID4, STEAP1, KRT19, GPX3,
MSMO1, CD59, DNTT, PECR, NPY, ADD3, ADAMTS1, BAMBI, ZBTB18, CETN2, CAPG, TMEM38B, ACP3, DAZAP2, ACAT2, SELL, BPGM, SSBP2, UGT2B28, GCA, SLC4A4, TMEM14B, SLC3A1, CXCL12, BEX4,
TMOD1, BEX3, ARPC1A, ALCAM, SLC12A1, DHCR24, PRKAR2B, CDH1, HILPDA, PAH, EMP2, RNF5, AP1S1, TFPI2, PDCD10, MREG, GOLT1B, GSPT2, PCK1, S100A7, YPEL5, TALDO1, RCAN1, ABCC4, DOK5,
CYBRD1, SLPI, ACE2, FLRT3, GPX1, PAK1, BCL11A, IFT27, HMGCR, KRCC1, ASRGL1, CPVL, PSME1, CCDC198, SLC17A3, PDZK1, CAPNS1, PFDN5, CEP15, GLRX5, BANF1, COX7A2L, ZNHIT1, SKIC8, MME,
MAT2B, RETREG1, HBD, BAX, TAF10, IL15, GMPR, CKS2, MAMLD1, ANXA11, SORL1, SORT1, DCXR, FAM171A1, PTP4A1, THAP10, CLDN8, PEX11A, PGD, RBX1, BPI, POLR2I, TARP, TNFAIP6, AMACR,
IFRD2, EMC3, RHCG, PLG, S100A8, SCGB2A1, LGALS13, LEPROT, CDH16, BPHL, YIPF6, MLF1, SPTSSA, COPS2, CDH6, ZSCAN18, MMP8, LST1, AZIN1, CLCA4, TP53I3, RASGRP1, ADIRF, PPP2R3C, COPS6,
LYPD1, IFITM2, SELENOT, ANXA1, UPB1, ALB, CEBPD, SPINT2, CHAC1, LYRM4, CD9, TFRC, RPP40, C1orf54, NELFE, ACSM3, SARS1, SLC26A3, TSPYL5, LAMP3, WNT5A, GHITM, STON1, HMBS, CRYM,
LTF, CLDND1, APOBEC3B, SCEL, WFDC2, DCK, SNX17, SEC13, MGMT, NHP2, UMOD, QDPR, PI3, ZBED8, CLGN, PADI2, GUCY1A1, FAIM, SULT1B1, C9orf40, CFB, CLDN10, EHHADH, BHLHE41, DNAJC6,
GABARAPL2, VTCN1, RSL24D1, CD1E, BIRC5, IDI1, ATP10A, PXDN, DHCR7, PSMB9, LAMTOR5, CEL, HAGH, ENPP4, ATP6V1B2, ETNK1, KL, CRIPT, CRISP3, MBOAT2, RFC3, RPS5, SPON1, IGLL1, MSRB1,
PITPNC1, EXOSC5, ALDOB, SSR1, GALNT3, ADO, ARHGAP22, GMNN, SLC4A1, COBLL1, IGFBP2, SOSTDC1, EAPP, S100A12, GLIPR1, SLC16A4, EPB42, EYA2, PENK, SAR1B, CNOT8, EGOT, DAD1, KLK7

Decreased expression (248):
HS2ST1, PMP22, CD163, FABP4, COL15A1, CFD, C1QB, GOLGA8A, PLTP, APOD, CLEC2B, TCN1, CXCL14, SYNM, C1QA, TGFBI, VWF, A2M, TENT5A, LSM5, COL5A2, NFATC3, F13A1, CTSH, STAB1,
CADM1, CD36, MYH11, TFF3, ABCG1, METRN, BCHE, CD93, SERPINF1, CD14, TXLNA, DES, MAGEA3, TCF4, DCLK1, IGF2BP3, SNAI2, TAGLN, IGF1, MMP2, AGR2, TGFBR3, ACTG2, GPX2, CD320,
SRPX, WSB1, JAG1, LYZ, PLXNA1, DMD, OSBPL10, POSTN, WDR7, SNX7, PAFAH1B1, MTUS1, SLCO2B1, AKAP8, SERPINB5, PLA2G2A, LAMB1, VSIG4, ENC1, CCL13, RTN2, ADARB1, SDC3, MXRA5, CDK5RAP3,
ANOS1, PHACTR2, AKAP12, NRCAM, FCGBP, RHOBTB3, MAF, RABEP2, MGP, ITGB4, GRK5, SLC20A1, ABCA1, PNISR, MAN2A1, COL4A2, FBLN1, GOLGA8H, TGFB1I1, HEPH, ABCC3, DOCK9, CD209, COL3A1, MEIS2,
MARCKSL1, IRS1, NBPF10, BTBD3, QKI, CSF1R, FILIP1L, PTCH1, LYVE1, FZD2, CCN2, BMP4, SPARCL1, ANO1, RBM6, EGFL6, IRAK1, ACADVL, PCSK5, TNS3, REV3L, ACKR3, S100P, ARHGEF40, MFAP2,
HSPA1A, DKFZP586I1420, THBS4, PDLIM3, CYTL1, ATP1B1, HSPB8, SLC29A1, RRBP1, MAGEA12, NOTCH2NLA, RBM26, MX2, GAREM1, SCUBE2, DMBT1, ACTA1, PLXND1, MKNK1, ACTC1, DST, LAMA4, PLVAP, PTGIS, FNDC3B,
DDR2, EGR1, RIN2, ADGRF5, VAMP1, AMIGO2, OASL, SPRY1, SIGLEC1, HLA-DPA1, COL4A1, CCNL2, RAMP1, ELAC2, MEF2C, SORBS1, ELAPOR1, AQP3, FUBP1, COL4A5, ENTPD1, DPY19L1, CCND2, MAN1C1, ZNF638,
SLCO4A1, PLXDC1, HSPG2, RALGDS, RASL12, COL16A1, MAP1B, ZZEF1, PROCR, NR2F1, AKAP13, CCNA2, UBR4, KANK2, ALDH1A1, MARCHF3, SNRNP70, CHD4, IGF2R, SLC2A6, SPATS2L, MSX1, CDH5, MICALL2, SPATA20,
PAX5, PCDH17, CREB3L2, INAVA, MYO7A, STK25, CKM, HOXB6, GCNT3, CTSA, TYMP, QSOX1, BCAR3, SLIT2, DPT, HOXB7, SLC6A8, NFE2L3, PPFIA1, HOMER1, CST3, LPP, AP1G2, SIK1, OAS1,
MICAL1, NINL, SOX4, UAP1L1, PKD1P1, PRAME, PARP12, ANXA10, TPSAB1, HSPB1, PLEKHB1, FRZB, SLC23A2, CCL21, OAS3, MPDZ, SMARCC2, PLN, GOLIM4, FMOD, DNMT1, RGS16, MNT
